Set: clorgiline-6659
Species: Homo sapiens
Database: Harmonizome dataset CMAP Signatures of Differentially Expressed Genes for Small Molecules
Set type: small molecule perturbation
Association: gene-small molecule associations by differential expression of gene following small molecule perturbation
Measurement: gene expression by microarray

Increased expression (99):
PAX2, SLC22A1, FSHB, LINC00115, AOC3, GADD45G, PPFIA4, NRCAM, CADM4, SHISAL1, GABRP, SLC16A5, NIPAL2, GTF2A1, ADAMTS7, FRMD4B, ANGPT4, KCND3, NHERF2, CXCL14, UAP1L1, PER2, MAGEC3, REC8, SARM1,
DCN, GPR75, KCNAB1, SPO11, KCNMA1, PCDH12, PAPPA2, TNK2, ZNF334, SLC17A7, CACNA1D, RPL35A, EDN1, RIMS2, PDGFB, DSCR4, SLC4A4, PAX8, IL1RN, BCL11B, CEACAM1, COL10A1, KRT83, ACSBG1, CTAG2,
CNMD, IMPG1, HTR1E, SFI1, ACSS3, KRT23, PDGFRA, CWH43, FASLG, APOB, TRPC1, PHC3, EXOSC2, C2CD2L, GREM2, DRC3, ASPHD1, HROB, SNCA, UBXN1, EGR1, FRMPD1, BGN, HTR1B, MST1L,
BMP8A, AURKC, ETV6, HLA-DPA1, ZNF778, NEU3, ADAM7, ATP9B, MLC1, PGAP3, MME, RPL13, DNAJB5, TREX1, MYO15A, OASL, HTR2A, CPB2, ZHX3, PSMB1, MAGI2, NPR1, DGKG, PCDHGA11

Decreased expression (95):
- ACADSB (acyl-CoA dehydrogenase short/branched chain)
- AFAP1 (actin filament associated protein 1)
- AFF4 (ALF transcription elongation factor 4)
- ALDH2 (aldehyde dehydrogenase 2 family member)
- ALPK1 (alpha kinase 1)
- ARHGAP10 (Rho GTPase activating protein 10)
- ATAD5 (ATPase family AAA domain containing 5)
- BAHD1 (bromo adjacent homology domain containing 1)
- C14orf93 (chromosome 14 open reading frame 93)
- C3 (complement C3)
- CCT6B (chaperonin containing TCP1 subunit 6B)
- CCZ1B (CCZ1B vacuolar protein trafficking and biogenesis associated)
- CD82 (CD82 molecule)
- CDKN1A (cyclin dependent kinase inhibitor 1A)
- CPA4 (carboxypeptidase A4)
- CRYGC (crystallin gamma C)
- CYP2B7P (cytochrome P450 family 2 subfamily B member 7, pseudogene)
- DTX2 (deltex E3 ubiquitin ligase 2)
- EDC3 (enhancer of mRNA decapping 3)
- EDIL3 (EGF like and discoidin domains 3)
- ENTPD7 (ectonucleoside triphosphate diphosphohydrolase 7)
- ERAP2 (endoplasmic reticulum aminopeptidase 2)
- FAAP24 (FA core complex associated protein 24)
- FANCC (FA complementation group C)
- FER (FER tyrosine kinase)
- FGD6 (FYVE, RhoGEF and PH domain containing 6)
- FGF23 (fibroblast growth factor 23)
- GATC (glutamyl-tRNA amidotransferase subunit C)
- GDAP1 (ganglioside induced differentiation associated protein 1)
- GMPR (guanosine monophosphate reductase)
- GPATCH2L (G-patch domain containing 2 like)
- GRAMD4 (GRAM domain containing 4)
- GTF2I (general transcription factor IIi)
- GUSBP3 (GUSB pseudogene 3)
- H1-3 (H1.3 linker histone, cluster member)
- H2AC15 (H2A clustered histone 15)
- HAUS6 (HAUS augmin like complex subunit 6)
- HIVEP3 (HIVEP zinc finger 3)
- HLX (H2.0 like homeobox)
- HOXC10 (homeobox C10)
- HSD17B14 (hydroxysteroid 17-beta dehydrogenase 14)
- IFT70A (intraflagellar transport 70A)
- IKZF5 (IKAROS family zinc finger 5)
- IL13RA2 (interleukin 13 receptor subunit alpha 2)
- KIAA0319L (KIAA0319 like)
- KIAA0513 (KIAA0513)
- LIPG (lipase G, endothelial type)
- MB (myoglobin)
- MCTP2 (multiple C2 and transmembrane domain containing 2)
- MEFV (MEFV innate immunity regulator, pyrin)
- METTL16 (methyltransferase 16, RNA N6-adenosine)
- MFSD11 (major facilitator superfamily domain containing 11)
- MRM1 (mitochondrial rRNA methyltransferase 1)
- MYO1F (myosin IF)
- NOD1 (nucleotide binding oligomerization domain containing 1)
- OSR2 (odd-skipped related transciption factor 2)
- PAK3 (p21 (RAC1) activated kinase 3)
- PAX9 (paired box 9)
- PCSK7 (proprotein convertase subtilisin/kexin type 7)
- PID1 (phosphotyrosine interaction domain containing 1)
- PLA1A (phospholipase A1 member A)
- PLEKHF1 (pleckstrin homology and FYVE domain containing 1)
- POMT2 (protein O-mannosyltransferase 2)
- PPP2R3B (protein phosphatase 2 regulatory subunit B''beta)
- PRICKLE3 (prickle planar cell polarity protein 3)
- PTK6 (protein tyrosine kinase 6)
- RAB25 (RAB25, member RAS oncogene family)
- RAD54L2 (RAD54 like 2)
- RFWD3 (ring finger and WD repeat domain 3)
- SH3TC2 (SH3 domain and tetratricopeptide repeats 2)
- SLC44A1 (solute carrier family 44 member 1)
- SNAPC2 (small nuclear RNA activating complex polypeptide 2)
- SND1-IT1 (SND1 intronic transcript 1)
- SUZ12P1 (SUZ12 pseudogene 1)
- TAGLN3 (transgelin 3)
- TGFBI (transforming growth factor beta induced)
- TIPARP (TCDD inducible poly(ADP-ribose) polymerase)
- TM6SF1 (transmembrane 6 superfamily member 1)
- TMEM131L (transmembrane 131 like)
- TMEM183A (transmembrane protein 183A)
- TMEM8B (transmembrane protein 8B)
- TOM1 (target of myb1 membrane trafficking protein)
- TUBA4B (tubulin alpha 4b)
- USP19 (ubiquitin specific peptidase 19)
- WDR25 (WD repeat domain 25)
- WDR4 (WDR4 tRNA N7-guanosine methyltransferase non-catalytic subunit)
- WFDC2 (WAP four-disulfide core domain 2)
- XPNPEP3 (X-prolyl aminopeptidase 3)
- XYLT2 (xylosyltransferase 2)
- ZBTB48 (zinc finger and BTB domain containing 48)
- ZNF16 (zinc finger protein 16)
- ZNF286A (zinc finger protein 286A)
- ZNF675 (zinc finger protein 675)
- ZNF711 (ZFX family zinc finger ZNF711)
- ZW10 (zw10 kinetochore protein)
